# Diflorasone

Organism: Homo sapiens
Source: Enrichr library LINCS L1000 Chem Pert Consensus Sigs
Set type: genes differentially expressed after treatment with a drug or compound
Resource: https://maayanlab.cloud/sigcom-lincs/#/Download

Up-regulated or higher (249):
SLC2A5, CYREN, CSTA, UBE2G2, PPL, SLC25A1, PPP5C, FXYD1, NBEA, DRAM1, CASP7, ASS1, RASSF4, RTN2, PLVAP, RSL1D1, IL1B, TIMP3, MFAP5, PNMA2, KIAA0930, FABP6, COPA, PRMT1, PPP1R3C,
CD34, PTPN13, SERPING1, CTNND1, CBX1, FSTL3, SCG2, LAMB1, SLC75A1, IL13RA2, LPCAT1, RBPMS, SORBS1, TWIST1, MRPL39, KRT5, IDH2, FHL1, PDHA1, SLC39A4, TMEM45A, FKBP5, FLNA, CAV1, GYS1,
BHMT2, PDAP1, ALOX5AP, MXRA5, COL4A6, PRKCD, PITX1, PLPPR4, LMO3, GALNT14, TCTA, TES, TRIP10, DMD, ASPA, MSRB2, SCRN1, CAP2, TSC22D3, OLFML2A, PLP1, TUBB6, NFIC, TNS3, TBC1D1,
NCAM1, STOM, CCL5, S100A8, SRD5A1, SMS, RPS6KA1, OXA1L, MED6, PDGFRL, STON1, ISL1, TBC1D9, P4HB, YWHAH, SIX2, IVNS1ABP, CA12, PKM, SRC, MFAP4, WFDC1, IGSF3, SRSF1, PLCE1,
RFNG, KMO, PLAGL1, VASP, BNC2, ADA, ARHGDIB, DIPK1A, EHBP1, TUBB, PFN2, SSPN, EREG, CYB5A, TTC39A, SEMA3C, GNAI1, CRYBG1, LITAF, LOXL1, FLRT3, DAPK1, HOXC10, OLFML2B, DNPH1,
TYRP1, YME1L1, MUC1, SPINK5, MKNK1, CFD, AK4, SNX11, MBP, KLF9, RIMS3, SLC1A3, WDR7, NPR3, RGS1, PPP2R5E, BAX, COL11A1, CST7, PDCD4, CALD1, ACTN1, PWP1, PRTN3, PDGFD,
PTGES, FBLN1, AKR1B1, PDLIM2, FABP7, NEBL, FCGBP, CLTB, DUSP2, SLC2A4RG, CRABP2, SNX24, IL18, FOSL2, DIXDC1, PRSS12, DDX1, PCOLCE2, GPM6B, CAPN1, EPB41L3, SLC35E1, GBP1, NFKBIA, NCKIPSD,
PDLIM1, HSPG2, SETBP1, RGCC, SRM, FAM216A, FXYD2, COG5, ACOT9, IMPA2, CXCL9, SAP30, PER1, SNX7, DLD, HILPDA, CHRDL1, TLR2, COL4A5, DHRS9, PGF, PXMP2, FAIM, PLTP, RETREG1,
APOLD1, C1QB, LOX, LAMP3, ITGB4, PIN1, PLCG2, PTGER4, TXNIP, PPP2R3A, CCNB1IP1, AHCYL2, AHNAK2, CKB, HPGD, NXN, COL5A1, ME2, FASN, PYCR1, MAB21L1, INA, CIAO3, THBS1, MYO1B,
TAGLN2, NBN, CAV2, FOCAD, VSIG4, ANGPT2, CYB5R3, L1CAM, CCL4, CXCL10, SUMO3, EFEMP1, ERBB2, NEDD9, NDNF, CEBPD, SIK1, ACKR3, FHOD3, LPL, EBI3, ADGRG6, LIMK2, PTGFR

Down-regulated or lower (247):
CAST, CLIC5, TSPAN5, MRPS30, NUP85, RBP1, SCGB1D2, MT1F, PDGFA, MAGEA3, ARAP2, KDM3A, CST4, PAK1, DPP4, IFI6, S100P, DNASE1L3, SCD5, TSPAN7, MCOLN1, GGH, HHEX, APOA1, NPC2,
PHF1, SMAD3, MT1H, CLC, UBQLN2, QPCT, ABHD3, SQSTM1, TRPS1, COL6A3, MT1G, STIP1, GDF15, CXCL2, APOA2, SLC27A2, DDIT3, VPS13C, CTSB, AFM, GPX2, TMEM41B, LXN, PCDH9, MAP1LC3B,
HP, MCUB, EPHB2, PHF20L1, DUSP6, RNF128, WT1, XYLT1, TGIF1, SERINC5, TMEM38B, MYBL1, FABP1, PTPRD, MICAL2, KLK6, ITPRID2, TFPI, CHI3L1, TDO2, GALNT3, CNIH1, LRIG1, BPI, ZFPM2,
INSIG1, LCN2, ZNF281, GABRE, RPS4Y1, LAMP5, TCN1, PFDN4, ATP8A1, HSPA8, CD52, MAGEA12, CST1, CYP2C9, HSPA1A, DCPH1, CST3, LY96, HBB, EXT1, CTH, WTAP, TF, VPS28, SLC38A2,
CLGN, ZBTB20, CEMIP, SLC3A2, S100A12, IL6ST, MDK, FGFR1, CMTM6, NT5E, TMED5, IER3, BTBD3, SERPINA1, MT1E, SLC12A2, PLPP2, TGFBI, SMAP1, ZDHHC17, CXCL8, ASGR2, NEK7, DOCK9, PHLDA2,
SLCO1B3, NTRK2, PEG3, GRIA2, CKS2, ANXA1, C7, FBXO21, PTX3, HEXB, VTN, ID1, AADAC, NEU1, PHLDA1, SCG5, TBX3, NPAS2, AMIGO2, CLEC7A, ARGLU1, OAT, SPRY2, LY75, ALB,
FN1, SCGB2A1, ALDOB, LGR5, GPR37, ICAM2, COL1A2, ZDHHC11, PLG, SGK1, PDGFRA, MAF, DIO1, ACVR1, POLR2I, ZNF586, CYP2E1, MAP7, RBM34, CDKN1C, MARCKSL1, ATF5, HMOX1, GLIPR1, BAZ2B,
CDC42EP3, E2F2, UGT2B28, ADD3, ARID4B, AHSG, CCL21, CHN2, TSNAX, TPBG, G0S2, HLA-DOB, LYPD1, RAP1GAP, TRIB2, TNFRSF11B, NNMT, FGF13, ACAT2, AGTR1, ZBTB18, ITIH1, IFI30, MAGEA4, DCK,
TNC, CFI, TAGLN, LONP2, VTCN1, TM4SF1, SERPINE2, CLEC2B, GOLT1B, LEF1, CRISP3, MT1HL1, F5, HSPA6, SLC30A1, BUB3, CYP4F3, CEACAM5, TM4SF4, STK32B, CALB1, ALCAM, C4BPA, CEP57, COXFA4,
EMC3, KLHL2, ABHD2, HLA-DMB, DNAJB6, HTATIP2, NTS, CXCL12, BAG3, PERP, HBZ, MAGEA6, RPS27L, OSBPL8, PDLIM5, PLAAT3, CYBA, EVI2A, DUSP4, ID4, SARAF, JMJD1C
